# CPC014 HT29 6H-BRD-U31801276-10.0

Organism: Homo sapiens
Source: Enrichr library LINCS L1000 Chem Pert
Set type: genes differentially expressed after treatment with a drug or compound
Resource: https://clue.io/

Up-regulated or higher (27):
ABL1, ACO2, ADH5, ARHGAP35, ARHGDIA, ASRGL1, ATXN10, BATF, BEX4, CDHR1, CLDN18, CRB1, CYP2W1, DSG2, ERLIN1, GRID2, HMOX1, JPT2, JUN, MNAT1, NOTCH1, OGFRL1, OTUB1, RBM15B, RRP8,
SNCA, TRIM13

Down-regulated or lower (6):
AFF1 NCK2 PNLIPRP2 RARB NPBWR2 AURKA
